Perturbed factor: HDAC8 (DataSet_02_51)
Species: Homo sapiens
Database: KnockTF
Method: differential expression after knockdown or knockout of a transcription factor or cofactor; direction is not given

Most changed genes, in the source's order (500):
ZNF114, TBC1D28, TSSK2, GSTM5, LIN7A, TMEM63C, KRT42P, ABHD12B, TMEM132A, PLD5, WNT6, RNF175, BTNL2, ACSM5, OR4N3P, NKD1, RAX, KRTAP10-10, SULF2, SDK1, KRT77, SLC6A7, GFPT2, CIMIP5, PRDM9,
ANKS1B, CACHD1, CD6, NOXO1, NID2, LGI1, MTUS2, KCNJ10, HTR2B, CTNNA3, MYO5C, A2ML1, VXN, GBP3, C1orf21, EPS8, FAT3, SECTM1, PLPP3, KIRREL1, ATP1A4, ACTG2, TMEM108, ACTC1, KLK11,
ZNF648, HGF, PRR5L, OLFML1, LOC285593, BMP4, SGMS2, NOS2, OR1M1, RYR2, RTL9, PDE10A, DPYD, ELAVL3, TGM5, VSX2, ARHGAP20, RARRES1, ARMS2, SLC16A11, TCL1B, LINC02249, ZC3H11D, HAO2, NID1,
CSMD2, LMO3, SLC12A1, SGCE, KCNQ2, FAM50B, PDGFRB, SPP1, OR2B11, FAM187B, KCNA4, ANG, PPARGC1A, FOXE1, RPL31P11, PHETA2, KLHL31, CTLA4, CD177, FAS, TLL2, RASD2, LOX, DNAH7, SEMA6D,
ASB15, PRSS50, RNF126P1, HYAL4, GBX1, SFTPA2, KRT78, SLC12A3, EFNA5, SNTG1, PADI4, PCDHGC4, LOC100130950, CTNNA2, OR52B2, BARX1, DMGDH, TMC1, RXFP1, MS4A10, USHBP1, TTC22, SCN7A, DENND2D, SLIT3,
DNER, SLC6A10P, LOC283038, XKR5, RPSAP52, DUOXA1, RAPGEF4, EPB41L3, SLC1A2, CPN1, DMRTC2, PTH1R, ARHGEF33, MACROH2A2, ENTREP2, TFEC, CHRNA1, ESYT3, CLIC6, C8orf34, A2M, SCN4B, SLITRK1, LGALS17A, GOLGA6L6,
IHO1, ALCAM, ROCK1P1, RFPL1, C9orf43, SPACA3, DUOX2, PSG9, SIRPB1, CHIA, HRH4, PTPRD, CDS1, GPR34, ANGPTL7, TMPRSS12, PSG7, BRDT, PLEKHN1, SHROOM3, IRF5, ZNF683, IGSF9B, GPR143, PIGR,
RET, ROBO1, LOC643733, PGBD3, C8orf74, ABCG2, SCHIP1, SPOCK1, PROM1, GAS7, TECTA, OTOF, B4GALT6, SLC46A2, IRF4, GADL1, XIRP2, CD300E, GLT6D1, BPESC1, TRPC4, RSPH10B, SLC5A11, KIF2B, LCN15,
CBY3, TASL, FHOD3, IRF8, GRM2, UGT1A8, XIRP1, LINC02908, LDLRAD1, SAMD14, OR7A17, TMPRSS13, GPX1, MYO1H, GRM7, RD3, KRT7, RMST, PIK3R5, PPFIA2, CHRFAM7A, VPREB3, PRSS42P, KNDC1, PLXNA4,
ARHGAP31, TRPM3, COL16A1, ESRP1, PEX5L, COL2A1, AIRE, ABCA1, NPSR1, FAM180A, MPO, MS4A2, LRRN1, NCF1B, AKR1B10, IL21R, HS3ST5, CD96, SLC47A1, TEX12, CCDC3, DDAH1, PSG1, SLC25A2, SH3BP4,
ADAMTS2, CA6, IZUMO2, DYDC2, OR10H5, TBC1D26, CEACAM22P, LIAT1, NLRC5, SPAG11A, FAP, MMRN1, ASXL3, PPP1R1C, CAGE1, CHRM2, PCDH18, OR2T2, FERMT2, SPSB4, RUFY4, PHEX, GBX2, OR10P1, DZIP1L,
RASEF, TBX10, SERPINA11, SEC14L4, LPAR3, OR5AK2, TMEM59L, TOX3, MATN4, DPEP3, CSRNP3, C5orf47, CTSE, CD79B, CP, DHRS9, HAL, DDX25, ARMH1, RBP1, NOVA1, GASK1A, PARM1, GJB5, GPR152,
ITLN1, RIMBP2, SLC26A9, SLC47A2, CXCR1, PFN2, FBLN1, EPHA4, KCNQ1, SLC5A1, FERMT1, MYO1B, IFI44L, MED12L, CDH18, KIAA1755, TMEM132D, SPEF2, PTPRK, SCN3A, ADAMTS5, GRIA1, NIPAL4, LINC03040, ARHGEF37,
MUC6, MFSD6L, TMEM220, IL1RAPL2, PRTN3, WEE2, RPTN, SIGLEC14, HSD17B2, SGK2, UST, MIAT, ATP8B1, KCNJ2, FBXO16, FABP6, LOC100289650, NOX5, VSNL1, JAKMIP2, FLJ21408, B3GALNT1, CIMIP2A, PTCRA, CCL27,
ZNF418, DUSP6, PRSS35, ZNF354C, C14orf180, TPPP3, SERPINB8, KATNAL2, LINC02909, SLC28A1, BATF, CHGA, HOXA1, FBP2, SLC25A47, SH3RF1, AIM2, C7orf33, ITGAL, GRHL3, SYCP3, PTGR1, ZNF527, TMEM151A, ST6GALNAC3,
ACR, GTSF1L, PPARG, GPR156, FAM66B, EMBP1, CARMIL3, LPO, GPAT2, CEACAM7, KIF26A, ABCB11, NUAK1, WNT5A, BARHL1, STARD13, AOX1, FOXN4, CDH13, ZNF385D, GUCY1A2, VSIG4, ACAN, KCNJ3, TUB,
SCNN1B, UMODL1, ADIPOQ, SOX2, ACP7, LCTL, UGT2B15, SLC22A12, HLA-DRA, PCDHA7, CD302, RNF135, FRMD6, LY6G6F, TSPAN12, YBX2, GPR148, MRAS, SLC6A4, PSCA, RHOB, PLA2G10, TIMP4, SFTPB, MT3,
ZNF532, PKP1, PLSCR4, SPIC, KCNG3, KLRG2, HTR3A, EGFL6, CAMK2B, IQCF2, GJA5, PODN, UBL4B, HLF, MSR1, OR10K1, NECTIN4, IL7, CD5, SCEL, GLT1D1, SLC45A1, LMOD3, TGFBR2, SNTB1,
TMEM132E, C10orf105, MARCKS, ATP5MGL, MSLN, CHN2, ADAD2, ADAM7, FRY, FRMD4B, MYOG, EGR2, HHIPL2, CNGA3, PGLYRP3, TLR5, SIGLEC15, PCDHA5, LMAN1L, TREM1, RAB19, LRRTM1, ALDH1L1, PGBDF, IP6K3,
FLI1, GJB4, RAB25, DKKL1, SORBS2, LRRN4CL, SLC12A8, CACNG3, SELE, ISL1, MPPED2, SFRP1, TFPI2, TSPAN11, CNTFR, TSPAN8, ST6GAL2, BOC, ADAMTS19, CHRNA6, PID1, LRGUK, SPAG17, FRZB, TDRD10
